AA-99-PN83_10uM
Homo sapiens, Harmonizome dataset NIBR DRUG-seq U2OS MoA Box Gene Expression Profiles

Dose=10uM, 4-[[(7~{r})-8-Cyclopentyl-7-Ethyl-5-Methyl-6-Oxidanylidene-7~{h}-Pteridin-2-Yl]-Methyl-Amino]-3-Methoxy-~{n}-(1-Methylpiperidin-4-Yl)benzamide (Novartis, 118288050)

Link: https://pubchem.ncbi.nlm.nih.gov/compound/118288050
Set type: drug perturbation
Association: gene-drug perturbation associations by differential expression of gene following drug perturbation
Measurement: gene expression by RNA-seq

Increased expression (335):
TIMP1, MT2A, CCDC85B, TUBB4B, CDC20, HRNR, DCXR, MT1E, TUBA1C, SDC4, PDLIM4, RPS2, ATP6V0B, RHOC, SLC25A21, HSPA8, DYNLL2, COTL1, PHLDA2, ADRM1, VGF, FLNC, CCN2, DHRS2, GPX4,
RHOF, TUBB6, UPP1, IL18, TMBIM6, TPI1, HMGA1, PRDX1, OAZ1, RNASE1, TXNL4A, MT1X, MAFF, RPL28, CCL3, EIF1, UBE2S, PHC2, DNAJA1, PTTG1, CD63, BCL2L12, KRT18, MT1H, GSTP1,
NANS, ITGA3, EFHD2, DYNLL1, GLRX, TUBB2B, NOSIP, SERTAD1, SSR3, JPT1, RNASEH2C, EPHA2, RPL36AL, HPCAL1, PXDN, MAP2K3, NOP16, ANTKMT, RNF114, COX6A1, HSP90AA1, ZNF593, CD44, POLR2L, LRWD1,
NFKBIE, CCNB1, PLEKHB2, MYL12B, TMSB10, ATP5F1B, CIAO2B, MYEOV, S100A10, SLC7A5, EIF4A1, ERCC1, PLK3, KRT6A, RPL4, SLC6A8, ACTG1, RRP9, PIM3, SRXN1, MCL1, METRNL, YBX3, EXT1, TXNDC17,
AIMP2, STUB1, APRT, TXNRD1, HSPD1, EGFL7, EIF4A3, YKT6, PTTG1IP, ELOF1, MAP1LC3B, NDUFB9, TNFRSF12A, SWI5, DVL1, EBNA1BP2, PSMA7, TSTD1, KCNH8, STARD7, CSRP1, SQSTM1, CANT1, IMP4, FGFR1,
POLR2H, TAF10, NOL7, MRPS26, CAPN15, QSOX1, GRB2, AURKAIP1, PSMB1, RPL14, DRAP1, PNPLA2, RANGAP1, PSMD2, PFN1, RPLP2, ETV4, POTEF, PPY, RPL12, TOMM5, IL11, FTH1, SLC25A19, RPL10L,
HBEGF, APLP2, ANKRD1, ARFGAP1, PLEC, LDHA, CHST8, SNU13, LBHD1, SLC25A4, BOLA2B, RALY, TUBA1A, TUBB2A, CKS2, TPM2, PQBP1, FKBP1A, PFDN2, GRPEL1, PSMD4, TGM2, UQCRFS1, MANF, ELOA,
ODF2, DUSP7, ATP6V0C, AAMDC, ANXA2, OAZ2, COPRS, PSMB4, CAVIN1, SURF2, KCNK5, ABCB1, PGK1, IDH3A, FAM89B, RPSA, DHCR7, POLR3H, ATP6V1F, B4GALT3, MFSD2B, UBALD2, CCT5, JMJD4, RPL23,
XAGE1A, VIM, YWHAB, TOR1B, ETV5, MYL12A, SH3BGRL3, RBM14-RBM4, PCMT1, DLGAP4, KCTD17, LAGE3, PTPN1, IER2, ATG101, CHST2, ISCA1, MRPL51, CCL4, COQ7, LGALS3, TMEM184B, UFD1, SLC35B2, FDFT1,
BHLHE40, SELENOM, SLC25A39, SZRD1, HSPE1, CAMK2N1, CHMP7, NLRP3, MRPL13, GRINA, LEPROTL1, HYAL2, CHPF, PUF60, RBM8A, PGP, UQCRH, AREG, LINC02762, VCP, SERP1, GLCE, TP53RK, TGFB1, PIGH,
ACTN1, ANTXR2, CSRNP1, GATAD2A, SARAF, PITPNC1, GOLT1A, DISP3, HMOX2, AFG3L2, MMP10, TXNIP, CKB, IMPDH2, SMIM10L1, GLRX5, PDCD2L, BOLA3, SLC20A1, CRK, COA4, SURF4, ZDHHC16, MAP2K1, APMAP,
METTL23, UBE2D3, EHD1, PSMB3, PRMT1, EMC3, UCK2, RRAD, CALM1, SGTA, TRMT112, COX17, PPP1R12C, UXT, SOAT1, ACSL3, SLC25A11, AHSA1, EIF3B, MTMR14, ATXN7L3B, NBEAL1, SLC9A1, NAGK, SMAGP,
DHCR24, GTPBP6, MCRIP1, CLCC1, NAXE, CD59, NDUFAB1, EIF4EBP2, PSMC4, PNO1, TRAPPC4, NEDD4L, TACC1, KHDRBS3, FAM222A, RGS10, TMEM158, BIRC5, CORO7-PAM16, PNMA1, SF3B5, PLAUR, PAG1, FAM168B, LAMTOR5,
RNF181, TLNRD1, NRIP3, PPP3CA, MKNK2, TNFAIP1, TOMM34, EMC8, NDUFV3, CHLSN

Decreased expression (586):
TRIP6, CRYAB, SERPINH1, EDN2, MFAP2, S100A2, PDLIM1, TMSB4X, AP1M2, ID3, TSPO, MCM5, CXCL14, HSPB1, KCNN4, MAGED1, TPM1, BMP4, MDK, EEF1A2, FOXS1, COL1A1, C1orf198, ID1, HSD17B4,
C12orf57, SSC4D, FXYD6-FXYD2, UNC13D, COMTD1, TNNT1, MMP24, APOBEC3B, KRT80, SYNPO, RRM2, KRT75, HAPLN1, IGFBP5, GPRC5A, GPC1, COL16A1, MCM7, DDB2, TNNI3, SDC1, MAGED4B, DTYMK, WNT11, RPS3,
TMEM9, TRPM2, PCOLCE, DIPK1B, PAFAH1B3, OBSL1, TXNRD2, TGM1, PHGDH, LSM7, MXD3, RBP1, SYTL1, CSDC2, TGFB1I1, NUPR1, GINS2, GSTM4, WNT6, VPS28, CDKN1C, KLK6, FZD2, ACOT2, MAB21L4,
TNNT2, MINDY4, CLPP, SLC33A2, KEAP1, PLCXD1, AP1S1, FIBCD1, ADGRG1, NT5C, STMN1, PLPP2, HIRIP3, TGFBI, LOXL4, KRT17, STEAP3, TFDP1, C1QTNF12, PTPRA, HDGF, MCM6, GAMT, DNPH1, ANXA11,
CAV1, CCDC80, STRA6, TLE5, E2F1, ANXA8L1, RPL15, RPS11, TRIM16, SCO2, NTPCR, PAQR4, OLFML3, ABLIM1, PCLO, MOV10, RPS7, CENPM, HOMER3, CDT1, SEMA3B, TMEM109, GPR162, QPRT, NRM,
SCARA3, NTHL1, SIVA1, RPS14, ABHD4, C1QTNF2, AMIGO2, PKMYT1, CDK4, MCM3, EMP3, TNS3, NAT14, MISP, SAC3D1, MKS1, FOLR2, MYL2, ARHGEF40, SNRPA, C19orf33, PHLDA3, BAIAP2L1, SCRN2, BCL7C,
HR, HDGFL2, SLC12A7, CAPNS1, LMCD1, HOXC11, ARSI, NF2, PLAC8, CRABP2, CUEDC2, KLC4, RNF187, BEX3, MXRA8, LYPD1, SCX, CUTA, SPEG, SYNGR1, MMP23B, COMT, PHLDB1, F2R, ANAPC15,
ACKR3, MEX3A, TMEM45A, FDXR, CCDC102A, CALB2, CNN1, KHK, TCF19, URGCP-MRPS24, MZT2A, UBE2C, CYB561, AK5, ALOX5, FGF21, STARD10, CCL26, WDR76, MYBL2, RAB7B, LIMS2, ANXA6, COMMD4, RASA4B,
PRDX2, FBXO2, RPL18, CCDC9B, SNRPN, PODNL1, LSR, SPTB, HRCT1, PTP4A3, PIANP, PDGFC, RAB11FIP4, MVP, ZNF467, SERPING1, CBX2, GSDMD, CHD3, PCLAF, CLPTM1L, HCFC1R1, SMIM29, ITGB4, ANO2,
LRRN1, DPM3, ARL2, PHPT1, TPGS1, IGFBP6, DNAJB2, KRT8, ADORA1, CNPY4, AKIP1, CC2D2A, C1D, MAGED2, SOX12, NDUFAF8, DPYSL3, POLA2, HOXC6, RAB15, UROD, POMZP3, AP2S1, CRIP2, MAPK12,
DEPP1, KCNH2, NME3, PLK2, CTSL, FAAP20, MMP2, S100A6, GALK1, UBXN1, HNRNPD, THY1, FES, ECH1, MRPL30, AHNAK2, RPN1, NDUFA9, APOBEC3C, KRT7, PDXK, RARRES2, C11orf68, CCDC167, NDUFS2,
DYSF, DDTL, GDF15, STX10, PACSIN3, CRTAP, CCDC106, TREX1, MYL6, CNPY3, GKN1, LRIG1, REXO2, NIPSNAP1, NCAPH2, PDK2, LAMA5, TAGLN, SERPINB6, ELFN2, SUN3, NDUFA11, MANEAL, ASS1, FANCA,
RPL18A, BIN1, MYL6B, PSMB8, RHBDD3, AGTRAP, S100A4, KRT81, TTYH1, PDLIM2, PPP1R13L, C6orf15, SIX5, FANCG, PEMT, HDAC5, IRS1, C5orf46, ING4, CCDC24, GADD45B, MUC1, MED24, NANOS3, EFNA1,
HAGHL, RRM1, FKBP9, RASSF7, DTX3, SPACA6, RABAC1, BABAM2, NOTCH3, ALDH3B1, FST, RPL13A, NUP62, EIF6, IFITM3, TLN1, NEDD8, ALKBH7, CCDC88B, E2F2, PIK3IP1, ANXA1, S100A3, GNAS, KPNB1,
UFC1, COX8A, CLDND2, CTSH, RPLP0, LAMTOR4, LOXL1, EIF5AL1, CALR, SAMD11, MTHFD1, MGMT, TUBA4A, RPS27L, ABCB9, ANP32B, ZNF404, GTPBP3, MRPS34, C1QTNF6, CCT7, ECM1, GPRC5C, IGF1R, TMEM200C,
FAM111A, TRIP10, FZR1, C3orf18, GLI2, SLC25A26, GSTO2, GTF2IRD1, SDF4, NDUFB10, CLDN4, ASPSCR1, UQCR10, MOB3B, PRR36, ASXL1, HOXC9, TRIM47, ASIC1, PLEKHJ1, GP6, PTOV1, HSPB2, UBTF, MN1,
PEF1, PTMA, CDA, ADAMTS6, KCTD15, HS1BP3, SORBS3, A1BG, HPS4, MMP14, WNT5B, MRPL14, MRPL34, AP4M1, LMO1, PMF1-BGLAP, ZNF395, VAMP5, LTBP4, VPS72, CALM2, TEAD2, TP73, RUNX2, PIDD1,
TOP2A, PARP14, APLP1, GLS2, CA12, FOXO6, PSMC3, LDLRAD4, RARG, ENHO, ARL4C, MVB12A, TMEM37, LPCAT4, AMDHD2, ZNF90, NCSTN, MSLN, DAAM2, SYTL3, KCNMA1, PKIG, MZT2B, MAP3K7CL, ARF5,
RPS29, TMEM238, HSD11B1L, DOK7, RHOBTB1, VEGFB, ZNF580, RPL34, SOX4, NINJ1, ZFPL1, CUX1, COMMD7, C1RL, KIF17, LY6K, CUEDC1, BAX, CCDC28B, NES, TSPAN4, TAF6, SLC6A9, VPS35L, DAXX,
PARP2, SMAD6, BIRC7, C6orf136, RBBP4, SAFB, RIMS3, TK1, PALM3, LONP1, FSD1, MDFI, RAD51, DDAH2, CDKN2C, ALPP, PDGFRB, CRADD, WWP2, TEF, SH3BP5, EDIL3, TUBB, CHD6, RNF43,
MRPS7, CGB3, SYNGAP1, PKN3, FOXP1, LBX2, LSM4, ACOT1, DMKN, NME4, SHISA5, MUSK, PDGFB, RAD54L, MRPS11, NFKBIL1, MYL9, CERCAM, B4GALNT4, CACFD1, GALNT17, DNAJC8, MUC3B, DNAJC4, SARDH,
LZTS2, ZNF821, ESPL1, HEXA, BABAM1, TIAM2, CACNB3, MDFIC, GAREM2, FBXO44, SLC7A8, PTPN18, LAMP1, SNX17, ZNF32, POLR2E, HOXA7, MSI2, BLOC1S1, LEMD2, EPS8L2, NAGPA, SHOC1, NT5DC2, MTA3,
ZKSCAN2, PTGIS, PRSS2, PYCR1, APBB1, SYT8, DNAJC1, NSMCE1, SUV39H1, CGB8, PICK1, SERPINF1, WFS1, FANCD2, KRT16, PIGT, APOL1, COQ8B, FLT3LG, MAP3K20, TIMCC, GABARAP, TNFRSF14, ZMYM3, GRIPAP1,
DOK1, ITSN1, PNMA6A, PRSS8, PSPH, COL8A1, SSRP1, HDLBP, SNCG, CHCHD6, TEAD3
